L-NAME
Homo sapiens, Enrichr library LINCS L1000 Chem Pert Consensus Sigs

Set type: genes differentially expressed after treatment with a drug or compound
Resource: https://maayanlab.cloud/sigcom-lincs/#/Download

Up-regulated or higher (245):
ABAT, ABITRAM, ACSL1, ACSM3, ACTN1, ADCY1, AGTR1, ALOX5, APLP2, APOL1, ARG2, ARNT2, ASPH, ATXN10, AURKA, AVPI1, AZU1, BANK1, BCHE, BPHL, BTN3A2, BTN3A3, CADM1, CASP10, CCL19,
CD40, CD44, CDC14B, CDC20, CDC42EP3, CDS2, CEACAM8, CENPF, CENPU, CHMP6, CHN1, CITED2, CKB, CLC, CLCA2, CLGN, CNPY3, COL11A1, CORO1C, CPA3, CPM, CRISPLD2, CSGALNACT1, CST6, CTDSPL,
CTSK, CTSV, CXCL11, CXCL13, CXCL9, CYBB, CYFIP2, DCLRE1C, DEAF1, DEFB1, DEGS1, DENND1B, DGKA, DIPK1A, DLX5, DNAJC12, DSE, DTL, EHMT2, EIF5A, EIF5B, ELANE, ENAH, EPHB2, FAM13A,
FBLN1, FCER1A, FKBP4, FZD5, GBP1, GNA11, GNAI1, GNAS, GNPTAB, GOLM1, GSPT1, GZMK, HACD3, HBD, HDAC4, HDHD3, HLA-DQA1, HNRNPH3, HOXA10, HSPA4, ID1, ID4, IDH1, IDO1, IFI44,
IFI44L, IFI6, IL7R, INPP4A, IRF7, IRS2, ISG15, JAG1, JCHAIN, KCNS3, KDM1A, KDM3A, KIF20A, KLHL21, KYNU, LGALS3BP, LMNA, LRRC15, LSM5, LUM, LY6E, LY75, LYST, MAP3K5, MAST3,
MCOLN1, MEA1, MICAL2, MLLT3, MMP11, MMP13, MMP7, MPO, MRPL12, MS4A3, MSRB2, MXI1, MYH10, NAAA, NAB2, NBL1, NELL2, NFATC3, NMU, NOP56, NR4A2, NUP50, NUSAP1, NVL, OAS3,
ORC1, OSBPL8, P4HB, PACSIN2, PANK2, PCNA, PDE9A, PDGFC, PDPK1, PDZD8, PDZK1IP1, PER3, PFKP, PI4KA, PIEZO1, PIM2, PON2, PON3, PPP3CA, PPT1, PRAME, PRKACB, PRKCA, PRKCB, PRKD3,
PRPF4, PRSS8, PRTN3, PTCH1, PURA, PYGB, QPCT, RAB11FIP2, RAB38, RASA4, RBM34, RERE, RHOBTB3, RNASET2, RNF144A, RNF167, RUFY3, RXRA, SC5D, SCO2, SEMA3C, SEMA4D, SERPINA1, SIGMAR1, SIRT3,
SLC16A1, SLC2A1, SLC39A8, SLC3A1, SLC44A4, SLC6A8, SLC7A8, SMAD1, SMPD1, SNAI2, SOCS2, SOWAHC, SOX4, SRD5A1, STAT1, STUB1, TACC3, TAOK3, TBCD, TBX3, TCFL5, TFDP2, TGFBI, TGFBRAP1, TM7SF2,
TM9SF3, TMEM230, TMEM45A, TMPRSS2, TNIK, TOMM20, TPSB2, TSNAX, TTC13, TTC3, UBE2G2, UPF2, USP18, USP7, VEGFA, VPS45, VTCN1, WT1, ZBED5, ZMYND8

Down-regulated or lower (247):
SRGN, RFTN1, ETNK1, CDH5, KHDRBS3, RARRES1, PVALB, KRT13, TMEM176A, KIF1A, PTDSS1, VIM, SPRY2, KLK13, B4GALT6, TSPAN8, TFF1, BCAT1, KLF2, FCGBP, DOK5, MTUS1, CD34, CORO2B, PDGFRL,
MT1E, MAST2, KRT19, CLDN10, NR2F1, PI3, RASSF2, CIAO2B, TUBB2A, FABP5, ALDH1A1, ATP1A2, CXCL5, PTGER4, TRPM3, MLLT11, BMP4, PITPNC1, GCLM, FMO2, DKK1, IST1, IER5, CALB1, MFHAS1,
CLU, PCOLCE2, TTYH1, MYOZ2, CD53, LAMP5, GATM, JAM2, PDGFD, AGT, MGP, AQP1, SYNM, NR3C1, LMO2, FAM107A, OXTR, TFF3, RELN, CXCL8, ZNF423, NRN1, ELOVL2, FGF1, MYBPC1,
FCGRT, SNCA, COX6B1, SERPINB1, SRPX, PIPOX, CYB5R2, AZIN1, CRABP1, HCLS1, REG1B, PTGIS, OLFML2A, CALCA, TPBG, CHMP2B, APOC2, SQOR, ACKR3, MGLL, CLCA1, CLDN5, BEX1, APBB2, CCN1,
MAL, SPRY1, MEIS1, LAMA2, ICAM2, FBN2, EMP1, ALDH1A3, LGALS1, ATF3, UCHL1, BMP6, NEBL, REG1A, SPARCL1, POLR2I, TACSTD2, NES, LGALS4, FXYD5, CLPX, EDN3, ACTG2, SH3GL3, ACADM,
CA12, KRAS, JUN, KRT7, S100A10, CYCS, MYH11, DIO2, PLSCR4, ZHX2, CXCL1, SERPINA3, NRCAM, FGFR3, UGCG, KLK6, GDPD5, CPQ, PMP2, KCNJ2, ARAP3, MAB21L2, TSPYL5, PEG10, DES,
PFN2, MUC5B, PTX3, EEF1D, TBX2, ACTN2, HOPX, OPHN1, FOXF1, PRPH, PLLP, SLC12A2, MYL12A, PLPBP, GABARAPL2, GAPDH, RECQL, ANPEP, TF, CGGBP1, CNN1, WWTR1, CRYAB, MYLK, VAV3,
COX7A1, AKAP12, S100P, CSRP2, IDS, RGS5, BPIFA1, IGFBP2, PROM1, PLA2G2A, SLC4A4, VWF, SCRG1, KCTD12, TMOD1, TRAPPC3, SCD5, RAB11FIP1, SPRR3, DMD, SOX9, CD300A, CHL1, FABP7, NFATC4,
PODXL, CA4, SORBS3, SRSF5, TAC1, REG3A, STK10, SPINK2, NR1H2, OXA1L, RABAC1, MINDY1, EFHD1, DLK1, LGI1, TNFAIP3, LPL, APOLD1, RYR3, CXCL2, TPM2, TGFBR2, MATN2, SRPX2, ASCL1,
MT3, FABP4, GOLT1B, DHRS2, ABCG2, TM4SF1, CRNN, COL9A3, PNMA2, PPP1R15A, RAB8B, HMOX1, FGFBP1, HTRA1, F2RL1, SGCE, LYPLA1, CEACAM5, S100B, RBP1, ARHGAP29, ARHGDIB
